Gene set: Evaluation Post-Stroke Cortex Using GSE112348 1
Species: Mus musculus
Database: Enrichr library RNAseq Automatic GEO Signatures Mouse
Study: GSE112348
Set type: genes differentially expressed between conditions of a GEO RNA-seq study

Up-regulated or higher (250):
Chrm3, Slit2, Vps8, Myh10, Phtf1, Tmem131, Marcks, Tmem35a, St3gal5, Xk, Syt11, Reps2, Hecw2, Dkkl1, Tcaf1, Tmem178b, Gpr34, Ncam2, Helz, Slc12a6, Cacna2d1, B3galt1, Frmpd4, Fut9, Nyap2,
Zbtb18, Kif2a, Ptchd1, Tmem132d, Zc3h12b, Epha7, Kcna4, Cbln2, 5730409E04Rik, Tmem196, Cntnap5a, Grin2a, Npnt, Man1a2, Nfib, Gabrb3, Nbea, Pcdh20, Gbf1, Nlgn3, Lrrc8b, Myo9a, Gpr158, Epha5, Kcnj3,
Mpdz, Gabrb2, Fsd1l, Pcdh19, Scn8a, Heatr5b, C77370, Pygo1, St8sia3, Armh4, Arhgap20, Mb21d2, Atrn, Gpr61, Jakmip2, Pgap4, Dcun1d2, Hdac9, Mal2, Rnf214, Ppfia2, Sel1l, Nrg3, Grm5, Oscp1,
Slc17a6, Slc16a7, Pcdhb12, B4galt6, Sos1, Cdkl5, Ppp2r5e, Septin6, Pbx1, Itm2a, Slc25a14, Cpne4, Wnt9a, Kcnb2, Elmod1, Kcnh7, Pcdha7, Fbxw7, Zfp804b, Bltp1, Rorb, Pcdhgb1, Gpr12, Gpr155, Ypel2,
Adam22, Stmn3, Gphr, Gdap1, Raph1, Prkar2b, Pde4d, Frzb, Ttl, Sgtb, Nalcn, Tmem14a, Bsg, Gpr137c, Arfgef3, Gm5263, Nrcam, St8sia1, Nf1, Prrg3, Epha6, Kcna2, Vat1l, Lrrc55, Tmem200a,
Unc5c, Nalf1, Ttc14, Trpc5, Pcdhb22, Atg4c, Tbl1xr1, Mpped2, Spcs3, Gabrg3, Rprd1a, Vkorc1l1, Epha3, Scn1a, Jpt1, Tafa1, Hcn1, Tenm1, Drp2, Kcnh5, Pcdhb19, P2ry12, Tafa2, Gucy1a2, Neto1,
Ulk2, Rgs14, Lrrn1, Dlg3, Pigg, Atrx, Neurod6, Dcx, Elapor2, Gsk3b, Cnih3, Sestd1, Trhde, Il34, Rtl8a, Cntnap5b, Fras1, Strbp, Fktn, Sema4f, Pou3f2, Pigk, Kcnc2, Ly6e, Slitrk3,
Scn2b, Plcb4, Lmo3, Arhgap32, Nek1, Klhl23, Usp46, Lrrc4, Pcsk2, Kcnq3, Vps13c, Vps13b, Fzd3, Map6d1, Fgf14, Lrrc4c, Gria4, Marchf6, Pcdhb16, Scn3b, Dzip3, Glg1, Pak5, Scn2a, Fam78b,
Hspa12a, Akr1c14, Map3k13, Lrp11, Ppp2r2b, Galnt13, Chmp1b2, Pcdha5, Gabrd, Zfp932, Pcdha9, Dock3, Ap3b2, Slc2a5, Hace1, Wnk3, Prickle1, Gabrg2, Wdr47, Cxxc4, Lmbrd2, Med12l, Ntng1, Zfp40, Btbd3,
Fam174b, Nwd2, Purg, Cacna2d3, Samd12, Bche, Fam217b, Tbc1d30, Mllt3, Usf3, Mettl4, Lmtk2, Fry, Nlk, Pclo, Tanc2, Frrs1l, Acsl4, Astn1, Itgbl1, Vopp1, AI593442, Xkr4, Gpr26, Ppm1l

Down-regulated or lower (250):
4930486L24Rik, Adamts4, Adamts1, Adamts9, Adgrf5, Adipor2, Adm, Aff1, Ahnak, Ak9, Akap12, Angpt2, Angptl4, Ankrd13a, Anxa2, Anxa3, Anxa4, Arid3c, Arid5a, Arl5c, Arrdc3, Atf3, Atf4, Atp6v0e, B4galt1,
Bach1, Bag3, Baz1a, Bcl10, Bdkrb2, Birc3, Carhsp1, Ccnl1, Cd109, Cd9, Cd93, Cdc42ep4, Cdh5, Cdkn1a, Cebpa, Cebpd, Cep85, Cfap43, Cflar, Ch25h, Chd7, Clic1, Clic4, Cmtm3, Cnn3,
Col4a1, Col4a2, Cp, Csf1, Cstb, Ctla2a, Ctla2b, Cxadr, Cyp1b1, Cyyr1, Ddit4, Ddx39a, Dennd3, Dnah10, Dnajb1, Dusp16, Ece1, Edn1, Ehd4, Emp1, Errfi1, Esam, Ets1, Ezr, Fam107b,
Fas, Fbl, Fcgr3, Fkbp5, Flna, Flnb, Flt4, Fstl1, Fth1, Gadd45b, Galnt15, Rgs16, Gem, Gfap, Gimap6, Gimap8, Gm5641, Gng5, Gpd1, Gucy2c, H3f3b, Hbegf, Hspa1a, Hspa1b, Hspb1,
Hspb8, Hspe1, Hsph1, Icam1, Id1, Ier3, Ifitm2, Ifrd1, Igfbp7, Il1r1, Il4ra, Irak3, Itga5, Itgb1, Itpkc, Itprid2, Jun, Kif2c, Klf6, Klhl40, Lcn2, Lima1, Litaf, Lonrf3, Loxhd1,
Loxl2, Lpin3, Lrrc8a, Lrrn4cl, Lss, Ly6a, Maff, Mafk, Mall, Map3k6, Map3k8, Mcam, Mcl1, Msn, Mt1, Mt2, Mvp, Myh9, Myl12a, Myo1c, Ncf2, Nedd9, Nek6, Nes, Nfe2l2,
Nfkbia, Nfkbiz, Niban2, Myc, Nuak2, Pabpc1l, Pdpn, Pecam1, Pglyrp1, Pgm1, Pim1, Pim3, Plaur, Plscr1, Ppp1r15a, Ppp1r18, Prkch, Procr, Psat1, Ptbp1, Ptges, Ptgir, Ptgs2, Pttg1ip, Pvr,
Pxdc1, Pmp22, Pxn, Rai14, Rasip1, Rassf1, Rdh10, Rest, Rgs1, Rhbdf2, Rhoc, Rhog, Rhoj, Riok3, Rnf125, Zfp36, Rnh1, Robo4, RP24-560O24.2, Rrp8, Sat1, Sbno2, Scara5, Sdc4, Septin2,
Serp1, Serpinf2, Sgk1, Sgms2, Shc1, Slc10a6, Slc2a1, Slc3a2, Slc41a1, Smim3, Snai1, Socs3, Spata13, Sphk1, Srgn, Srxn1, Stat5a, Steap4, Stra6, Stx11, Stxbp3, Tagln2, Tes, Tgfa, Tgm2,
Tirap, Tm4sf1, Tmbim1, Tmem252, Tmod3, Tnfaip3, Tnfrsf12a, Tnfrsf1a, Tpm4, Trim16, Trip10, Tsc22d3, Tuba1c, Tubb6, Txnip, Ucp2, Usp53, Vasp, Vim, Wwtr1, Ykt6, Zc3h12a, Zfand2a, Zfas1, Zfp408
